Organism: Homo sapiens
Source: Enrichr library LINCS L1000 Chem Pert
Set type: genes differentially expressed after treatment with a drug or compound
Resource: https://clue.io/

Up-regulated or higher (85):
ADH5, ATP8B2, CASP6, CD44, CD93, CDK10, CEP104, CLEC16A, CORO1A, DICER1, ECEL1, EDA2R, EED, ERC2, FOXC2, GRK6, HNF4G, HSP90B1, IDH3B, IGHM, IL27RA, INVS, JMJD7, KAT7, KCNJ12,
KHDRBS3, LAMC3, LAMP2, LONP2, MAP2K2, MSX1, MT1G, MTMR7, NABP2, NCR3, NOLC1, NR4A2, NRIP3, ODR4, OGT, OR10J1, P4HA2, PAGR1, PHGDH, PKLR, PLP1, PLS3, PLSCR2, PLXDC1, PLXNA1,
PODXL, PPCDC, PRDM4, PRY, PTK2B, PTMA, QTGAL, RAD50, RFPL2, RFX1, RGS5, RIMS2, RNASEH2A, RNF34, RPL18, RTN3, SERPINB13, SIKE1, SLC22A1, SLC29A1, SLC3A2, SPINK2, SPN, SPPL2B, SQLE,
SRC, SSTR3, TADA3, TFPI, TGM2, THRA, TNFAIP8, UBAP2L, ZNF10, ZNF586

Down-regulated or lower (82):
- MTERF3 (mitochondrial transcription termination factor 3)
- APOBEC3G (apolipoprotein B mRNA editing enzyme catalytic subunit 3G)
- TMCO1 (transmembrane and coiled-coil domains 1)
- TRIM2 (tripartite motif containing 2)
- ACTB (actin beta)
- COPB2 (coat protein complex I subunit beta 2)
- ABCA5 (ATP binding cassette subfamily A member 5)
- JMJD6 (jumonji domain containing 6, arginine demethylase and lysine hydroxylase)
- CHN2 (chimerin 2)
- CYP2A7 (cytochrome P450 family 2 subfamily A member 7)
- GFPT1 (glutamine--fructose-6-phosphate transaminase 1)
- SH3BP5 (SH3 domain binding protein 5)
- SKIC2 (SKI2 subunit of superkiller complex)
- SLC25A5 (solute carrier family 25 member 5)
- CTSD (cathepsin D)
- EPHA3 (EPH receptor A3)
- AKT3 (AKT serine/threonine kinase 3)
- ATP6V1D (ATPase H+ transporting V1 subunit D)
- ALDH7A1 (aldehyde dehydrogenase 7 family member A1)
- EGFR (epidermal growth factor receptor)
- DCP1A (decapping mRNA 1A)
- AQP1 (aquaporin 1 (Colton blood group))
- DICER1 (dicer 1, ribonuclease III)
- HOXD10 (homeobox D10)
- ATXN7L1 (ataxin 7 like 1)
- CCHCR1 (coiled-coil alpha-helical rod protein 1)
- ARPC2 (actin related protein 2/3 complex subunit 2)
- PSMG1 (proteasome assembly chaperone 1)
- CA14 (carbonic anhydrase 14)
- ZNF451 (zinc finger protein 451)
- CDADC1 (cytidine and dCMP deaminase domain containing 1)
- CCL18 (C-C motif chemokine ligand 18)
- MAPKAPK2 (MAPK activated protein kinase 2)
- CARMIL1 (capping protein regulator and myosin 1 linker 1)
- AMACR (alpha-methylacyl-CoA racemase)
- FASTKD2 (FASTK mitochondrial RNA regulator 2)
- DNAJB1 (DnaJ heat shock protein family (Hsp40) member B1)
- NUS1P3 (NUS1 pseudogene 3)
- ATF6 (activating transcription factor 6)
- INTS3 (integrator complex subunit 3)
- BHLHE40 (basic helix-loop-helix family member e40)
- HRK (harakiri, BCL2 interacting protein)
- CREBBP (CREB binding lysine acetyltransferase)
- BNC2 (basonuclin zinc finger protein 2)
- AKR1C1 (aldo-keto reductase family 1 member C1)
- ABCA6 (ATP binding cassette subfamily A member 6)
- CACNB1 (calcium voltage-gated channel auxiliary subunit beta 1)
- ARID5B (AT-rich interaction domain 5B)
- CLEC4M (C-type lectin domain family 4 member M)
- PTK2 (protein tyrosine kinase 2)
- SLC25A14 (solute carrier family 25 member 14)
- SMNDC1 (survival motor neuron domain containing 1)
- GFAP (glial fibrillary acidic protein)
- METRN (meteorin, glial cell differentiation regulator)
- ADAR (adenosine deaminase RNA specific)
- OXCT1 (3-oxoacid CoA-transferase 1)
- FOXG1 (forkhead box G1)
- CALM1 (calmodulin 1)
- CCDC33 (coiled-coil domain containing 33)
- CHIC2 (cysteine rich hydrophobic domain 2)
- AMBN (ameloblastin)
- CD209 (CD209 molecule)
- RECK (reversion inducing cysteine rich protein with kazal motifs)
- CEP97 (centrosomal protein 97)
- CEP83 (centrosomal protein 83)
- DEPDC5 (DEP domain containing 5, GATOR1 subcomplex subunit)
- CENPM (centromere protein M)
- ACSBG1 (acyl-CoA synthetase bubblegum family member 1)
- CCDC106 (coiled-coil domain containing 106)
- CPS1 (carbamoyl-phosphate synthase 1)
- DDX3X (DEAD-box helicase 3 X-linked)
- ADO (2-aminoethanethiol dioxygenase)
- ASAP3 (ArfGAP with SH3 domain, ankyrin repeat and PH domain 3)
- UBE3C (ubiquitin protein ligase E3C)
- C1GALT1 (core 1 synthase, glycoprotein-N-acetylgalactosamine 3-beta-galactosyltransferase 1)
- C10orf95 (chromosome 10 open reading frame 95)
- LSR (lipolysis stimulated lipoprotein receptor)
- NUP133 (nucleoporin 133)
- ITGBL1 (integrin subunit beta like 1)
- ADAM28 (ADAM metallopeptidase domain 28)
- API5 (apoptosis inhibitor 5)
- FDFT1 (farnesyl-diphosphate farnesyltransferase 1)

Gene list: CPC012 PC3 24H-BRD-K56653679-10.0
